Gene set: APEH
Species: Homo sapiens
Database: Harmonizome dataset LINCS L1000 CMAP CRISPR Knockout Consensus Signatures
Description: acylaminoacyl-peptide hydrolase. This gene encodes the enzyme acylpeptide hydrolase, which catalyzes the hydrolysis of the terminal acetylated amino acid preferentially from small acetylated peptides. The acetyl amino acid formed by this hydrolase is further processed to acetate and a free amino acid by an aminoacylase. This gene is located within the same region of chromosome 3 (3p21) as the aminoacylase gene, and deletions at this locus are also associated with a decrease in aminoacylase activity. The acylpeptide hydrolase is a homotetrameric protein of 300 kDa with each subunit consisting of 732 amino acid residues. It can play an important role in destroying oxidatively damaged proteins in living cells. Deletions of this gene locus are found in various types of carcinomas, including small cell lung carcinoma and renal cell carcinoma. [provided by RefSeq, Jul 2008] (NCBI Entrez Gene Database, 327)
Link: https://ncbi.nlm.nih.gov/gene/327
Set type: gene perturbation
Association: gene-gene associations by differential expression of gene A following perturbation of gene B
Measurement: gene expression by L1000 assay

Increased expression (249):
ADO, DSP, SFN, MYO6, MAP7, HSPA1A, TM4SF1, SKIC2, KRT16, PERP, H2BC12, CXCL10, CD55, IFI6, GADD45A, INHBA, CNPY3, PLXNC1, JUP, TOX3, KRT14, LRRC15, CXCL11, PHLDA2, JMJD6,
EGR1, ASPN, TUFT1, GATA6, S100A2, AKR1B10, IKZF1, GPNMB, TIMP3, MBL2, AMIGO2, PLAAT3, DNAJB2, LMNA, NXN, C3, LGALS4, KRT17, NVL, CALML3, THBS1, SERPINI1, RGS1, KCTD5, SLC20A1,
DYNLL1, STK26, GPX3, MX1, FN1, PARP12, LEF1, RPS4Y1, CXCL9, PEG10, NEAT1, KRT6A, DDX60, GLS, EPB41L3, MAGEA3, RGS2, DUSP10, NID2, RSAD2, RIT1, REXO2, COX17, RHOD, MX2,
GREM1, EMP1, MICAL2, IFI44L, PIEZO2, SQSTM1, ACSL1, CCN3, KRT6B, MYC, SPRR1B, NPEPL1, TNFSF4, GDF15, GCNT3, MAP4K5, AKR1B1, HSPG2, RBCK1, MFAP5, MPC2, TM7SF2, TNFRSF12A, CTSV, DNAJA3,
DCT, LGALS3BP, LSM5, WSB1, CCNA2, PGGHG, CTSA, COL10A1, GUSBP3, LDOC1, SLC19A2, CMAHP, PLK2, MIR22HG, IPO13, PXDC1, COMP, SDC4, TXNRD1, AMDHD2, TXLNA, KIF5B, KRT10, IRS1, MORC4,
EGR2, ISG15, MYH9, PRSS23, FTH1, TRIO, SIK1, COL16A1, PLPP2, RRS1, SMURF1, NOTCH1, PILRB, S100A4, TIPARP, NAXD, DOCK9, LSR, KCNS3, JMJD1C, XAF1, AKR1C1, CHIC2, PLEC, RABEP2,
GSAP, IRF7, AHNAK2, PPP1R14B, EML3, USP7, PHACTR2, CEL, ALDH3A2, NAPA, SFRP4, UCHL3, SLC7A5, BCAT2, GALE, MAPK6, NINJ2, TPSAB1, ZEB2, MAPK8IP3, ATP1B1, ZDHHC11, DEGS1, SMAD7, AEBP1,
AKR1C2, AIM2, NUPR1, NR4A2, ACTN4, EXT1, PIEZO1, MTA1, CEACAM6, IFIT1, NAMPT, MGAT2, THBS2, CPSF4, MUC5B, RSRC1, CTSD, EVI2A, MARCKSL1, IFRD1, ETS2, ITGAV, COPG1, LIF, CD9,
MYRF, HPGDS, KRT8, ARFGAP3, MMP11, ADAM9, LGALS8, CHP1, CLDN1, COMMD3, PLXDC1, EPHA2, NAV3, IFI27, PTP4A3, GNG11, SPATA20, MUC13, CHPF2, LRRC8D, MCOLN1, FAM30A, HSD17B2, PGRMC2, CCNL2,
MLPH, MEST, NEU1, HBEGF, TMEM158, GLA, CST1, PTS, COL11A1, NCOA2, C11orf24, LOC105375355, CPB1, HES1, TPD52L2, DUSP14, KCNN2, CEACAM5, SPRR2B, CCN2, AAMDC, MET, PTK2B, INPPL1

Decreased expression (250):
SLC5A6, RNF167, ADD3, GPM6B, LTF, OLFM1, TMT1A, MT1E, PDE4B, OLFM4, STOM, FABP7, MT1F, MT1G, MT1H, CRABP1, MMP12, DLK1, H1-10, SPARCL1, PBX1, HSPB1, PEG3, CLU, NR2F2,
SLC22A4, SIRT3, FHL1, ID4, IGFBP2, CSRP3, NEBL, MT1HL1, NTRK2, CCK, MT1M, ACAT2, ID1, CXCL12, GABRP, CAV1, FTO, IDH2, CLDN10, SELENOP, MAP2K6, TPBG, LMO2, GLUL, AQP9,
MT2A, LDB2, MAOB, FKBP1B, IFITM1, NFIB, DIRAS3, MSX1, GATM, IL1R1, ANXA6, AQP1, ARID4A, CXCL6, GAP43, TMEM100, DAZAP2, MPO, HILPDA, MT1X, RAD23B, SPARC, EDN3, CAV2, PADI2,
ZNF423, LYVE1, CFD, UGP2, IMPDH2, NES, IGFBP5, GREB1, CHN1, EREG, EFHD1, RARRES1, PELI1, H1-0, TUBB2B, PKIA, TFPI, MME, NUDT4, MKNK2, GALNT6, DLST, HSPA8, SET, PDE8B,
CX3CL1, NLGN4X, COL1A2, CAPN6, FKBP5, SERPINA1, ASRGL1, WNT5A, B3GNT1, PDIA3, SPC25, AKAP12, METRN, AHCY, TMEM231, UQCRC2, MYBPC1, RAB13, LY75, ST6GAL1, SRGN, ENPP2, AK4, NUP37, TMEM35A,
KCNJ16, IL17RB, ASCL1, GNAQ, SDF2L1, MSH2, PRIM1, XIC, DIXDC1, TFDP1, MS4A3, SLC4A1, NRN1, CDC42EP4, CLC, LMNB1, CTNNA2, GPM6A, RCAN1, CNTN1, SAP30, CETN2, GYPC, ADCY3, RNASET2,
KIF5C, HBB, CHRDL1, FAR2, SV2A, ALDH5A1, IQCK, PITPNC1, PLGRKT, ACTA2, LTBP1, ALCAM, TCTN1, PLPP3, BCAT1, RPA3, ZBTB18, VWA5A, SNCAIP, PENK, TEAD4, SYT1, PLK1, FBXO11, DAXX,
ID3, FGFR3, UBE2E3, SLC35G2, CHKB, ADIRF, GNG4, EIF4B, HELLS, DIO2, DCXR, DHTKD1, SPA17, KLF7, ATP1A2, PTPRZ1, CANX, CADPS2, XRCC5, RPS6KA2, NPTX2, LAMP3, DRC9, SRC, DPYD,
RAB15, PRPF4, ERGIC3, COQ8A, PTCH1, KIF18A, SLC2A3, CYRIA, ABI2, FXYD6, SLC24A3, ADGRG2, DHRS3, PCBP1, NPM1, ALDH1A2, PPP1R3C, KIF15, ARL3, RBMX, TMEM47, GPD1L, G0S2, NR2F1, SYBU,
PRKD3, NEFH, PNMA2, SH3GL2, ATP5MC2, KIF11, GNAL, HAPLN1, MGP, NUDT21, EPRS1, CDC42, PCLO, PCSK1, SMARCC1, ARHGAP6, DIAPH2, VEGFD, LANCL1, LGALS1, ARMCX2, HSDL2, TTC27, BRCA1, FGFR2
